Organism: Mus musculus
Source: Enrichr library RummaGEO DrugPerturbations 2025
Set type: genes differentially expressed after treatment with a drug or compound
Resource: https://rummageo.com/

Up-regulated or higher (641):
Abca1, Abcd1, Abcg2, Abhd16a, Abhd8, Abtb1, Acadvl, Ace, Acod1, Acta2, Actg2, Adam10, Adamtsl4, Adprh, Adss1, Agbl1, Ahcyl1, Ahr, Ak1, Akap5, Akap8l, Akt3, Alcam, Angpt1, Ankrd12,
Ankrd46, Antxr1, Anxa6, Ap3m2, Appl2, Arhgap28, Arhgap33, Arhgap42, Arhgef10l, Arid5b, Arl2, Arl4c, Arsj, Atoh8, Atp1b1, Atp2b4, Atraid, Auh, Avpi1, Bacc1, Bbx, Bcl3, Bdh2, Bicc1, Bid,
Bmf, Bmpr2, Bnip3, Borcs5, Brinp3, Bst2, Btd, C1s1, Ca13, Ca5b, Cacna1c, Cacna2d1, Calcoco1, Cald1, Camk2n1, Capn6, Casd1, Casp7, Cavin2, Ccdc34, Ccdc68, Ccl2, Ccl5, Ccn2, Ccn3,
Ccn4, Cd109, Cd47, Cd55, Cd81, Cdc42ep1, Cdh13, Cdh6, Cdk19, Cdk5, Cdkn1b, Cdkn2b, Cdkn2c, Cdkn2d, Cebpd, Cenpf, Cenpm, Cep68, Ch25h, Chchd10, Chl1, Chmp2b, Chpt1, Chrd, Chst2,
Clmn, Clmp, Cln5, Clybl, Cndp1, Cnot6, Cntrob, Col12a1, Col14a1, Col16a1, Col1a1, Col4a3, Col4a4, Col4a5, Col5a2, Col6a1, Col6a2, Coro6, Cotl1, Cp, Cpxm2, Crebl2, Crebrf, Crlf1, Csad,
Csf1, Csgalnact1, Cspg4, Csrp1, Csrp2, Ctdsp2, Ctnna2, Ctso, Cttnbp2, Cyp1b1, Cyp39a1, Daam2, Dab2, Dbp, Ddah2, Dennd2a, Dgka, Dhx58, Dio2, Dipk2a, Dlc1, Dnal1, Dock10, Dock3, Dpysl2,
Dpysl3, Dram1, Dtnbp1, Dtx3l, Dusp16, Dzip3, E2f1, Ece1, Ecscr, Edn1, Efemp1, Efemp2, Egln3, Elfn1, Elmo1, Emx2, Enah, Eno2, Eno3, Enpp1, Enpp2, Enpp4, Enpp5, Epb41l3, Epdr1,
Epha4, Epha7, Ephb6, Erap1, Etfb, Etfbkmt, Eva1a, Eva1b, Ext1, Fam114a1, Fam20c, Fancg, Fat4, Fbln5, Fbn1, Fbxl20, Fbxo10, Fcrlb, Fermt2, Ffar4, Fgf10, Fgfr2, Filip1l, Flot1, Foxa2,
Foxf2, Foxp1, Foxq1, Foxred2, Frzb, Fstl1, Fzd7, Gab1, Gabarap, Galnt18, Galnt2, Gask1b, Gdi1, Gins2, Gli3, Glipr2, Gnptg, Gpc2, Gpr146, Gpr157, Gpr183, Grb10, Grk3, Gsdmd, Gxylt2,
H1f0, H2az2, Has2, Hbp1, Ppox, Hdac6, Heca, Heg1, Helb, Herc3, Herc6, Hexb, Hmgn2, Hmgn3, Hmgxb4, Hpgd, Hs6st2, Hsd17b11, Hspa12a, Idnk, IFI27L2, Ifi35, Ifih1, Ifit2, Ifnar2,
Ifngr2, Ift172, Igf2bp1, Igfbp5, Igfbp7, Il11, Il11ra1, Il13ra1, Il1r1, Il33, Inpp5k, Irak2, Irf1, Irf7, Irf9, Irs2, Isg15, Itga7, Itga9, Itgb5, Itih2, Itm2c, Kalrn, Kat2b, Katnal1,
Kcnj2, Kctd2, Kctd8, Kdm3a, KIAA1614, Mpp1, Kif21b, Klc4, Klf11, Klf9, Klhdc8a, Klhdc8b, Klhl13, Klhl24, Klhl5, Krcc1, Lancl1, Laptm4a, Lbh, Lcn2, Lgals3bp, Lhfpl1, Lhfpl2, Lifr, Lima1,
Limd2, Lix1l, Lmcd1, Lmo4, Loxl3, Lpar4, Lpp, Lrch2, Lrig2, Lrmda, Lrpap1, Lrrc58, Lrrc8e, Lrrk2, Lsp1, Lurap1l, Lypd6, Lysmd4, Lyst, Lzts2, Mab21l4, Maf1, Maged1, Magi3, Map1lc3a,
Map3k20, Map4k3, Marchf2, Marcks, Masp1, Mbnl1, Mcam, Mcm6, Mcrip1, Mdfic, Mecp2, Megf10, Mgst1, Mib2, Mical1, Mical2, Mief2, Miip, Mlycd, Mmp14, Mms22l, Mras, Mrc2, Mrpl14, Mrpl2,
Msrb3, Mtarc2, Mtfr2, Muc5b, Mxd3, Mxd4, Mxi1, Mxra7, Mxra8, Mybpc3, Mycn, Myo7a, Naxe, Nbr1, Ncald, Ncam1, Ncapd3, Ncaph2, Ndfip1, Ndnf, Ndufa3, Nedd9, Neil3, Nfil3, Nfix,
Nfkbia, Nfkbie, Nkx2-1, Nkx2-3, Npr3, Npy1r, Nr1d2, Nr2f1, Nr4a1, Nr4a2, Nrbp2, Nrep, Nsd3, Ntm, Ntn1, Ntn4, Nudt13, Ogfr, Ormdl3, Osbpl1a, Osmr, P3h4, P4ha3, Pag1, Parm1,
Parp10, Parp12, Parp14, Parp8, Parp9, Pask, Pbx1, Pbxip1, Pcdh18, Pcsk5, Pdcd4, Pde10a, Pde2a, Pde3b, Pde4b, Pde4d, Pde6d, Pde8a, Pdgfa, Pdgfc, Pdk2, Pdlim5, Pdzrn3, Peli1, Per2,
Per3, Pex39, Pgcka1, Phf21a, Pik3r1, Pink1, Pip5k1b, Plac8, Plcb1, Plekha5, Plppr2, Plxdc2, Plxnd1, Pnrc1, Rbp4, Pou6f1, Ppic, Ppp1r15a, Ppp6r2, Prickle1, Pros1, Prrg1, Prrx1, Psd3, Psme1,
Psme2, Psrc1, Ptms, Ptn, Ptpn6, Ptprd, Pmp22, Pxmp4, Rab38, Rab3c, Rab3il1, Rad21, Radil, Rasl12, Rassf2, Rbm20, Rbp1, Rdm1, Relb, Rell1, Reln, Resf1, Rfc2, Rhoc, Rhoq,
Rigi, Rilpl1, Rmnd5a, Rnf122, Rnf19a, Rpain, Rsad2, Rsph9, Rsu1, Saraf, Sardh, Scx, Sdc1, Selenop, Sema3a, Sema3d, Septin4, Serpine2, Sertad4, Sestd1, Sfrp2, Sftpb, Sftpd, Sfxn3, Sfxn4,
Sgce, Sgms1, Spp1, Shisa4, Shroom3, Skap2, Slc15a2, Slc16a3, Slc1a3, Gda, Slc26a1, Slc2a8, Slc35a5, Slc36a4, Slc4a4, Slc9d1, Slit2, Slpi, Smad5, Smim10l1, Smim17, Smoc1, Snap47, Sned1, Snta1,
Snx13, Snx18, Snx8, Sorbs2, Sorcs1, Sort1, Sox11, Sox4, Sparc, Spry1, Sptbn2, Ssbp2, St6gal1, St6galnac2, St8sia4, Stat1, Stat2, Stmn1, Stx5a, Syn3, Synm, Synpo, Tagln, Tapbp, Tcf19,
Tcirg1, Tcn2, Tef, Tent5a, Tfdp2, Tfeb, Tfec, Tgfb1i1, Tgfb2, Tgfbi, Tgfbr1, Thap2, Thbs2, Tifa, Timmdc1, Timp3, Tll1, Tlr2, Tmem106c, Tmem176a, Tmem176b, Tmem178, Tmem26, Tmem63a, Tmem86a,
Tmem9, Tnc, Tnfrsf9, Tnfsf12, Tnip3, Tnnt2, Tox3, Tpgs1, Tpm4, Tppp, Tpra1, Trabd2b, Trappc3, Trh, Trim21, Trim3, Trp53inp1, Trp53inp2, Trps1, Tsc22d3, Tspan3, Tspyl1, Ttbk2, Ttc39c, Tubb3,
Tuft1, Twist1, Txndc16, Txnip, Ube2l6, Ubxn6, Uevld, Ulk2, Usp18, Usp25, Vcam1, Vcan, Vgll3, Vill, Vkorc1, Vldlr, Wbp1, Wdpcp, Wdr13, Wfdc1, Wls, Wnt4, Ypel2, Zbtb18, Zcrb1,
Zcwpw1, Zfp148, Zfp212, Zfp281, Zfp354c, Zfp503, Zfp523, Zfp532, Zfp704, Zfp821, Zfyve1, Zhx1, Zkscan5, Zmat1, ZNF189, Zranb3

Down-regulated or lower (770):
Aacs, Aatf, Abcb1b, Abcc4, Abcf2, Abitram, Abtb3, Acaca, Acan, Acly, Acot7, Acsbg1, Ada, Adam19, Adam9, Adap1, Adgra2, Adora1, Adsl, Adss2, Adtrp, Aen, Afdn, Afg3l2, Ahsa1,
Aif1l, Alas1, Aldh18a1, Aldh7a1, Amot, Ampd2, Anapc1, Angptl4, Ankrd22, Ankrd52, Antxr2, Ap1m2, Apobr, Appbp2, Aprt, Aqp3, Arhgef1, Arhgef16, Arid3a, Arih1, Arl5b, Asb6, Asns, Atg9b, Atic,
Atp10a, Atp2c2, Atp5f1a, Atp5f1b, Atp6v0a4, B3galnt2, B4galnt3, Baiap2l1, Baz1a, Bcar3, Bcas2, Bcat1, Bcl2l1, Bcl2l15, Bicdl1, Bin1, Blcap, Blnk, Bltp3a, Bltp3b, Bmp3, Bmp7, Bms1, Bop1, Bspry,
Ca2, Cacnb2, Cad, Cadm1, Camk1d, Capn2, Capn5, Caprin1, Card14, Carm1, Carmil1, Cars1, Cavin1, Ccbe1, Ccdc86, Ccnb1ip1, Ccnd1, Ccnyl1, Ccr1, Cct2, Cct3, Cd2ap, Cdc25a, Cdc34, Cdc42ep5,
Cdc6, Cdcp1, Cdh15, Cdhr2, Cdk12, Cdk8, Cdk9, Cdr2l, Celf1, Cflar, Cgn, Cgnl1, Chd1, Chka, Chrnb1, Clcn5, Cldn4, Cldn6, Cldn7, Clns1a, Cluh, Cobl, Col13a1, Col8a1, Copz1,
Cpa4, Cpeb2, Crb3, Creb3l2, Crip2, Crlf3, Crmp1, Crybg1, Cs, Csf3, Csnk2a2, Ctnna1, Ctnnal1, Ctps1, Ctsl, Cwf19l1, Cwh43, Cxadr, Cxcl16, Cyb561, Cyb5b, Cyp19a1, Cyp51, Cyth3, Cyth4,
Dapk1, Dcaf1, Dctn5, Ddah1, Ddb1, Ddx18, Ddx20, Ddx21, Ddx39a, Ddx46, Ddx51, Ddx56, Dgat2, Dhcr24, Dhh, Dhx33, Dis3, Dlat, Dlst, Dlx2, Dnajc11, Dnajc5, Dnmt3b, Dock5, Dock8,
Dock9, Dspp, Dusp4, Dusp5, Dusp6, Dusp7, Dusp9, Dync1i1, Dync1li1, Dyrk3, Eef1a1, Eef1g, Eepd1, Efhd2, Egr1, Ehd1, Eif2b5, Eif3a, Eif3l, Eif4b, Eif4ebp1, Eif4g2, Eif5, Eif5a, Eif5b,
Eif6, Elf3, Elovl6, Elovl7, Eml5, Endod1, Endou, Entpd1, Eomes, Epb41, Epcam, Epg5, Epn3, Epop, Eps8l2, Erc2, Errfi1, Esrp1, Esrp2, Etv4, Eya2, Ezr, Fads2, Fam171a1, Fasn,
Fat2, Fbl, Fdft1, Fdps, Fermt1, Fez2, Fgfbp1, Fhdc1, Fktn, Fosl1, Foxa1, Fpgs, Frmd4a, Frmd4b, Fsaf1, Fut4, Fzr1, G3bp1, G6pdx, Gale, Galnt3, Galnt7, Gar1, Gars1, Gart,
Gatm, Gcat, Gcnt3, Gcsh, Gemin5, Gfm1, Gjb3, Glp1r, Got1, Gpr137b, Gpr39, Grsf1, Grwd1, Gspt1, Gsto1, Gtf3c4, Gsr, Has3, Haus6, Hbegf, Hbs1l, Hdlbp, Heatr1, Heatr3, Heatr5a,
Hectd1, Hgh1, Hmga1, Hmga2, Hmgcr, Hmgcs1, Hnrnpf, Hnrnpm, Hook1, Hook2, Hsd17b13, Hsd17b7, Hsp90ab1, Hspa4, Hspa4l, Hspa9, Hspd1, Hsph1, Hus1, Hyal2, Iars1, Idh3a, Idi1, Igf2bp2, Igfbp3,
Igfbp4, Igsf9, Il12rb1, Il23a, Il24, Imp4, Impdh2, Inpp4b, Insig1, Ints9, Ipo4, Ipo5, Ippk, Isg20l2, Isyna1, Itga2, Itga6, Itgb7, Itpripl2, Itsn2, Ivd, Jade3, Jam2, Kars1, Kat2a,
Kcnk1, Kcnk6, Kctd11, Kdm1b, Khsrp, Kics2, Kif23, Klhl21, Kmt5a, Knop1, Kpna4, Kpnb1, Krt18, Krt19, Krt20, Krt7, Krt8, Kti12, Lad1, Lama3, Lamb3, Lamc2, Lamtor2, Ldlr, Leo1,
Letm1, Lipe, Lipg, Llgl2, Lonp1, Loxl4, Lratd1, Lratd2, Lrfn4, Lrp8, Lrpprc, Lrrc1, Lrrc59, Lrrfip1, Lss, Lyar, Macc1, Mak16, Man1a, Map2k3, Map3k9, Map7, Map9, Mapk13, Mapk1ip1l,
Mapk6, Mapre1, Mapre2, Mars1, Mast4, Max, Mcmbp, Mdn1, Mecom, Mgat5, Mindy3, Mlkl, Mllt11, Morc4, Moxd1, Mpzl3, Mrc1, Mrps18b, Mrto4, Msmo1, Mta2, Mtap, Mtcl1, Mthfd1, Mthfd1l,
Mthfd2, Mtnr1b, Muc1, Mvd, Mybbp1a, Myo19, Myof, Naa25, Nabp1, Nadk, Nap1l1, Nars1, Nat10, Nbeal2, Ncs1, Nectin4, Neo1, Neurl3, Nfx1, Ngef, Nid1, Nipal1, Nipal2, Nipsnap1, Nkain1,
Nkd2, Nkrf, Nln, Nlrp3, Nmt2, Noa1, Nob1, Noc2l, Noc3l, Noct, Nol10, Myc, Nol9, Nolc1, Nop14, Nop2, Nopchap1, Npnt, Nptx1, Nsdhl, Nsun2, Nt5c2, Nt5dc3, Nucleolin, Nudcd3,
Nup153, Nup160, Nup210, Nup50, Nup54, Nup93, Nvl, Nxn, Ocln, Odc1, Omp, Opa3, Orai1, Otub1, Otud4, Oxsr1, Pa2g4, Pabpc1, Pabpc4, Padi2, Padi4, Pak6, Palm3, Pals2, Paqr5,
Pard6b, Parvb, Pcdh7, Pcsk6, Pcyt1b, Pcyt2, Pdcd11, Pdlim2, Pdp2, Pdyn, Pgam5, Pgd, Phgdh, Phlda2, Phldb2, Pip4k2a, Pip4k2b, Pip4p2, Pip5k1a, Pitpnb, Pitpnc1, Pitrm1, Pja1, Pkm, Pkp3,
Plaur, Plet1, Plin2, Plk2, Plk3, Pls1, Plxna4, Pmpca, Pnpo, Podxl, Polr1b, Polr3b, Polr3d, Polr3g, Pop1, Ppa1, Ppard, Ppfibp1, Pphln1, Ppip5k2, Ppp2r1b, Ppp4r1, Pptc7, Prdm4, Prep,
Prkar2a, Prkcb, Prmt5, Procr, Prodh, Prom1, Proser2, Prpf3, Prpf4, Prpf6, Prrg4, Prrx2, Prss22, Prss8, Cap1, Psat1, Psd4, Psmd1, Psmd2, Psme3, Ptbp1, Ptges, Pgf, Ptpre, Pum3, Pus7l,
Pwp2, Pxn, Qars1, Qtrt2, Rab11fip1, Rab35, Rab3b, Rap2b, Rapgef3, Rbm19, Rbms1, Rbpj, Rcc1, Rdh11, Rgs17, Rgs2, Rgs3, Rhof, Rhpn2, Riox2, Ripk3, Rnf112, Rnf20, Rnf224, Rnf24,
Rnf39, Rnf8, Rpl27, Rpl7a, Rpl7l1, Rpl9, Rps13, Rps6ka2, Rps6ka4, Rps6ka6, Rrp12, Rrp8, Rrp9, Rrs1, Ruvbl1, S100a14, Sack1f, Sack1g, Sack1h, Samd5, Sars1, Sc5d, Scel, Scyl2, Sdad1,
Sdcbp2, Sec23ip, Selp, Sema3e, Serinc2, Set, Sf3a3, Sf3b4, Sgms2, Sh2d5, Sh3tc1, Shank2, Shmt2, Shtn1, Sigirr, Sigmar1, Simc1, Slc12a2, Slc18a1, Slc19a2, Slc1a5, Slc20a1, Slc25a1, Slc25a10, Slc25a33,
Slc25a48, Slc25a5, Slc30a1, Slc35f2, Slc39a14, Slc4a11, Slc5a6, Slc6a9, Slc7a1, Slc7a6, Slc9a2, Slc9a8, Slk, Sltm, Smg5, Smndc1, Smyd5, Snap23, Snrnp200, Snx9, Soat1, Socs6, Sod1, Sorbs1, Spint1,
Spire2, Sqle, Srebf2, Srpk1, Srsf2, Ssrp1, St14, Stk39, Strbp, Styk1, Suox, Susd1, Susd4, Syne1, Syt8, Tacc2, Tacstd2, Taf4b, Taf5l, Tamalin, Tarbp2, Tbc1d2, Tbl3, Tbrg4, Tcerg1,
Tdrd5, Tead4, Tex10, Tgfa, Tgm1, Thoc5, Thop1, Tigit, Tinagl1, Tirap, Tle4, Tm7sf2, Tmcc3, Tmeff1, Tmem163, Tmem171, Tmem252, Tmem40, Tmem54, Tnfaip1, Tnfaip2, Tnfaip3, Tnfrsf10b, Tnfrsf21, Tnk1,
Tomm22, Top1, TP53BP2, Tpm3, Tpr, Trex2, Trib3, Trim6, Trip13, Trmt10a, Trp53bp1, Tsfm, Tspan14, Tsr1, Ttc9, Ttll12, Tubb4b, Txn2, Txnl4a, Txnrd1, Uaca, Uap1l1, Ubash3b, Ube2j1, Ube2o,
Ube2q2, Ubiad1, Ugcg, Ugdh, Unc13d, Urb1, Urb2, Urgcp, Usp12, Usp46, Utp15, Utp20, Utp4, Vars2, Vcp, Vdac2, Vgll1, Vps35l, Vps37b, Vstm5, Washc5, Wdr18, Wdr3, Wdr36, Wdr4,
Wdr77, Wipi2, Wnt7a, Wnt7b, Xpo4, Xpo5, Xpot, Xrn2, Xylb, Yars1, Ybx1, Yrdc, Ythdf1, Ywhaz, Zdhhc23, Zfp36l2, Zic5, Zpr1, Zw10

Gene list: GSE164757,GSE164759 4 V 0 TRAMETINIB MOUSE
Study: GSE164757, GSE164759
